Organism: Homo sapiens
Source: Enrichr library LINCS L1000 Chem Pert
Set type: genes differentially expressed after treatment with a drug or compound
Resource: https://clue.io/

Up-regulated or higher (51):
REEP5 KDM5D PPP1R13B CD59 CD55 MARCKS TNS3 ANK3 NEFH GATA3 CSRP2 TSC22D3 TPD52L1 MAP7 CLU AKR1C1 KLF9 DKK1 DDX3Y DSP ID4 RAB11FIP1 TRBC1 DHRS3 DDHD2
APOD EZR GARRE1 AKR1C3 RPS4Y1 NEFL NR3C1 NR2F2 CD44 IGFBP7 EPHA3 MET SOX9 PLCB4 SYT1 PEG10 MAP3K5 AKR1C2 SNAP25 IL6ST SRGN AUTS2 CDK19 SERPINE2 CD24
CD99

Down-regulated or lower (25):
BHLHE40, HPGD, BTG3, CPB1, MEIS2, KLK5, CA2, PTP4A3, DUSP6, ASS1, XIST, COLEC12, VEGFA, SMYD3, SLC6A8, EPN2, PLAT, IGFBP2, VCAN, DENND1B, SPON2, CDC25A, GPER1, TNFSF4, LDLR

Gene list: LJP006 MCF10A 3H-QL-X-138-3.33
